Organism: Homo sapiens
Source: Enrichr library LINCS L1000 Chem Pert
Set type: genes differentially expressed after treatment with a drug or compound
Resource: https://clue.io/

Up-regulated or higher (113):
- C2orf68 (chromosome 2 open reading frame 68)
- NPHP1 (nephrocystin 1)
- WDR26 (WD repeat domain 26)
- AKAP9 (A-kinase anchoring protein 9)
- PDLIM4 (PDZ and LIM domain 4)
- BSPRY (B-box and SPRY domain containing)
- CDH3 (cadherin 3)
- ATG3 (autophagy related 3)
- GRID2 (glutamate ionotropic receptor delta type subunit 2)
- UBQLN2 (ubiquilin 2)
- KIF5C (kinesin family member 5C)
- RENBP (renin binding protein)
- DYNLT1 (dynein light chain Tctex-type 1)
- CIZ1 (CDKN1A interacting zinc finger protein 1)
- ARHGAP19 (Rho GTPase activating protein 19)
- AP2S1 (adaptor related protein complex 2 subunit sigma 1)
- CLU (clusterin)
- TRIM13 (tripartite motif containing 13)
- DTNA (dystrobrevin alpha)
- CEP76 (centrosomal protein 76)
- AP3D1 (adaptor related protein complex 3 subunit delta 1)
- HSP90B1 (heat shock protein 90 beta family member 1)
- ERLIN1 (ER lipid raft associated 1)
- ARID4B (AT-rich interaction domain 4B)
- SLC66A2 (solute carrier family 66 member 2)
- IFNAR1 (interferon alpha and beta receptor subunit 1)
- UBE3B (ubiquitin protein ligase E3B)
- TBC1D1 (TBC1 domain family member 1)
- DYRK1B (dual specificity tyrosine phosphorylation regulated kinase 1B)
- PKP3 (plakophilin 3)
- HNF4G (hepatocyte nuclear factor 4 gamma)
- ARPC4 (actin related protein 2/3 complex subunit 4)
- CACNB1 (calcium voltage-gated channel auxiliary subunit beta 1)
- SYNGR3 (synaptogyrin 3)
- RFC2 (replication factor C subunit 2)
- CRBN (cereblon)
- ABCA5 (ATP binding cassette subfamily A member 5)
- LOXL1 (lysyl oxidase like 1)
- UBE2C (ubiquitin conjugating enzyme E2 C)
- OGFOD2 (2-oxoglutarate and iron dependent oxygenase domain containing 2)
- CAP2 (cyclase associated actin cytoskeleton regulatory protein 2)
- INHBE (inhibin subunit beta E)
- GYS1 (glycogen synthase 1)
- AKAP8L (A-kinase anchoring protein 8 like)
- MVB12B (multivesicular body subunit 12B)
- HAVCR1 (hepatitis A virus cellular receptor 1)
- PRAF2 (PRA1 domain family member 2)
- NREP (neuronal regeneration related protein)
- PTK2B (protein tyrosine kinase 2 beta)
- KLHL27 (kelch like family member 27)
- AMPD2 (adenosine monophosphate deaminase 2)
- COPS7A (COP9 signalosome subunit 7A)
- EPOR (erythropoietin receptor)
- ATP2B1 (ATPase plasma membrane Ca2+ transporting 1)
- POU3F2 (POU class 3 homeobox 2)
- ANXA9 (annexin A9)
- KXD1 (KxDL motif containing 1)
- NOP16 (NOP16 nucleolar protein)
- HTR1B (5-hydroxytryptamine receptor 1B)
- ASRGL1 (asparaginase and isoaspartyl peptidase 1)
- CLDN7 (claudin 7)
- SMC1A (structural maintenance of chromosomes 1A)
- DCAF10 (DDB1 and CUL4 associated factor 10)
- PLCE1 (phospholipase C epsilon 1)
- JPT2 (Jupiter microtubule associated homolog 2)
- DICER1 (dicer 1, ribonuclease III)
- MELK (maternal embryonic leucine zipper kinase)
- ZNF586 (zinc finger protein 586)
- ABCE1 (ATP binding cassette subfamily E member 1)
- MRPL24 (mitochondrial ribosomal protein L24)
- IGFBP1 (insulin like growth factor binding protein 1)
- PPP1CA (protein phosphatase 1 catalytic subunit alpha)
- ESR1 (estrogen receptor 1)
- ATP2A2 (ATPase sarcoplasmic/endoplasmic reticulum Ca2+ transporting 2)
- IGHM (immunoglobulin heavy constant mu)
- PHGDH (phosphoglycerate dehydrogenase)
- CDK16 (cyclin dependent kinase 16)
- COX7C (cytochrome c oxidase subunit 7C)
- ADH5 (alcohol dehydrogenase 5 (class III), chi polypeptide)
- C3 (complement C3)
- ASMTL (acetylserotonin O-methyltransferase like)
- TIPARP (TCDD inducible poly(ADP-ribose) polymerase)
- CROCCP3 (CROCC pseudogene 3)
- PLEKHM1 (pleckstrin homology and RUN domain containing M1)
- CIB2 (calcium and integrin binding family member 2)
- IL6ST (interleukin 6 cytokine family signal transducer)
- ARHGAP22 (Rho GTPase activating protein 22)
- CDH4 (cadherin 4)
- HOMER2 (homer scaffold protein 2)
- AURKA (aurora kinase A)
- CCKAR (cholecystokinin A receptor)
- RITA1 (RBPJ interacting and tubulin associated 1)
- DTL (denticleless E3 ubiquitin protein ligase adapter)
- OGT (O-linked N-acetylglucosamine (GlcNAc) transferase)
- HTT (huntingtin)
- C6orf62 (chromosome 6 open reading frame 62)
- DVL1 (dishevelled segment polarity protein 1)
- BACE1 (beta-secretase 1)
- HRH4 (histamine receptor H4)
- DPY19L4 (dpy-19 like 4)
- CRB1 (crumbs cell polarity complex component 1)
- ITGB2 (integrin subunit beta 2)
- NPHP4 (nephrocystin 4)
- IDI1 (isopentenyl-diphosphate delta isomerase 1)
- INVS (inversin)
- MTHFD2 (methylenetetrahydrofolate dehydrogenase (NADP+ dependent) 2, methenyltetrahydrofolate cyclohydrolase)
- CCL25 (C-C motif chemokine ligand 25)
- HSPH1 (heat shock protein family H (Hsp110) member 1)
- COL11A1 (collagen type XI alpha 1 chain)
- ALDOB (aldolase, fructose-bisphosphate B)
- PRAME (PRAME nuclear receptor transcriptional regulator)
- MYO1F (myosin IF)
- COL11A2 (collagen type XI alpha 2 chain)

Down-regulated or lower (86):
- ABHD5 (abhydrolase domain containing 5, lysophosphatidic acid acyltransferase)
- ADRB3 (adrenoceptor beta 3)
- AFM (afamin)
- AGPAT1 (1-acylglycerol-3-phosphate O-acyltransferase 1)
- ALDH4A1 (aldehyde dehydrogenase 4 family member A1)
- ALDOA (aldolase, fructose-bisphosphate A)
- ALOX5AP (arachidonate 5-lipoxygenase activating protein)
- APOC4 (apolipoprotein C4)
- ARHGAP28 (Rho GTPase activating protein 28)
- ASGR2 (asialoglycoprotein receptor 2)
- ATXN2L (ataxin 2 like)
- BAD (BCL2 associated agonist of cell death)
- BCLAF1 (BCL2 associated transcription factor 1)
- BMP3 (bone morphogenetic protein 3)
- BRCA2 (BRCA2 DNA repair associated)
- BRD4 (bromodomain containing 4)
- CA4 (carbonic anhydrase 4)
- CALD1 (caldesmon 1)
- CCHCR1 (coiled-coil alpha-helical rod protein 1)
- CD27 (CD27 molecule)
- CD68 (CD68 molecule)
- CDH13 (cadherin 13)
- CDK10 (cyclin dependent kinase 10)
- CDKN1B (cyclin dependent kinase inhibitor 1B)
- CEP164 (centrosomal protein 164)
- CEP43 (centrosomal protein 43)
- CLEC1B (C-type lectin domain family 1 member B)
- CTTN (cortactin)
- CYP2C9 (cytochrome P450 family 2 subfamily C member 9)
- CYP39A1 (cytochrome P450 family 39 subfamily A member 1)
- DDX47 (DEAD-box helicase 47)
- DENND3 (DENN domain containing 3)
- DNAJC16 (DnaJ heat shock protein family (Hsp40) member C16)
- DOK4 (docking protein 4)
- FAM162A (family with sequence similarity 162 member A)
- FBXO11 (F-box protein 11)
- FDFT1 (farnesyl-diphosphate farnesyltransferase 1)
- FEM1B (fem-1 homolog B)
- FXR1 (FMR1 autosomal homolog 1)
- GALR3 (galanin receptor 3)
- GATA3 (GATA binding protein 3)
- GM2A (ganglioside GM2 activator)
- HBS1L (HBS1 like translational GTPase)
- HDAC6 (histone deacetylase 6)
- HTR3A (5-hydroxytryptamine receptor 3A)
- ICAM3 (intercellular adhesion molecule 3)
- ID4 (inhibitor of DNA binding 4)
- IFI16 (interferon gamma inducible protein 16)
- IVNS1ABP (influenza virus NS1A binding protein)
- LHX1 (LIM homeobox 1)
- MAPK13 (mitogen-activated protein kinase 13)
- NR3C1 (nuclear receptor subfamily 3 group C member 1)
- NRF1 (nuclear respiratory factor 1)
- PGRMC1 (progesterone receptor membrane component 1)
- PIK3C3 (phosphatidylinositol 3-kinase catalytic subunit type 3)
- POLR1HASP (POLR1H antisense, pseudogene)
- PPP1R14B (protein phosphatase 1 regulatory inhibitor subunit 14B)
- PPP1R17 (protein phosphatase 1 regulatory subunit 17)
- PPP2R3C (protein phosphatase 2 regulatory subunit B''gamma)
- RAB27A (RAB27A, member RAS oncogene family)
- SEC61A2 (SEC61 translocon subunit alpha 2)
- TBC1D30 (TBC1 domain family member 30)
- TOR1A (torsin family 1 member A)
- TPI1 (triosephosphate isomerase 1)
- ZNF148 (zinc finger protein 148)
- ZNF451 (zinc finger protein 451)
- ZNF783 (zinc finger protein 783)
- ZNF787 (zinc finger protein 787)
- ZNF79 (zinc finger protein 79)
- ZNF821 (zinc finger protein 821)
- ZNF83 (zinc finger protein 83)
- ZNF839 (zinc finger protein 839)
- ZNF84 (zinc finger protein 84)
- ZNF862 (zinc finger protein 862)
- ZNHIT1 (zinc finger HIT-type containing 1)
- ZNHIT2 (zinc finger HIT-type containing 2)
- ZNHIT3 (zinc finger HIT-type containing 3)
- ZNHIT6 (zinc finger HIT-type containing 6)
- ZNRF4 (zinc and ring finger 4)
- ZP2 (zona pellucida glycoprotein 2)
- ZPBP (zona pellucida binding protein)
- ZRSR2 (zinc finger CCCH-type, RNA binding motif and serine/arginine rich 2)
- ZSCAN12 (zinc finger and SCAN domain containing 12)
- ZSCAN16 (zinc finger and SCAN domain containing 16)
- ZYX (zyxin)
- ZZEF1 (zinc finger ZZ-type and EF-hand domain containing 1)

Gene set: CPC006 U937 6H-b675700.cdx-0.04
